CRCGN015_HEPG2_48H:N12
Homo sapiens, Harmonizome dataset Carcinogenome Chemical Perturbation Carcinogenicity Signatures

tetranitromethane 11.26 um perturbation at 48 h in HEPG2 (Carcinogenome)

Set type: small molecule perturbation
Association: gene-small molecule perturbation associations by differential expression of gene following small molecule perturbation
Measurement: gene expression by L1000 assay

Increased expression (24):
- DNAJB2 (DnaJ heat shock protein family (Hsp40) member B2)
- CDPF1 (cysteine rich DPF motif domain containing 1)
- GATD3 (glutamine amidotransferase class 1 domain containing 3)
- MOK (MOK protein kinase)
- GPER1 (G protein-coupled estrogen receptor 1)
- BDH1 (3-hydroxybutyrate dehydrogenase 1)
- TMEM14A (transmembrane protein 14A)
- MYBL2 (MYB proto-oncogene like 2)
- ARHGEF17 (Rho guanine nucleotide exchange factor 17)
- H2BC21 (H2B clustered histone 21)
- TIPARP (TCDD inducible poly(ADP-ribose) polymerase)
- POLD4 (DNA polymerase delta 4, accessory subunit)
- PFKL (phosphofructokinase, liver type)
- ITFG1 (integrin alpha FG-GAP repeat containing 1)
- RWDD2B (RWD domain containing 2B)
- PRR11 (proline rich 11)
- UBE2A (ubiquitin conjugating enzyme E2 A)
- TBXA2R (thromboxane A2 receptor)
- HAUS2 (HAUS augmin like complex subunit 2)
- HSPA12A (heat shock protein family A (Hsp70) member 12A)
- XRCC2 (X-ray repair cross complementing 2)
- DYNC1I2 (dynein cytoplasmic 1 intermediate chain 2)
- UFM1 (ubiquitin fold modifier 1)
- EPS8L2 (EPS8 signaling adaptor L2)

Decreased expression (15):
- ALDH1A1 (aldehyde dehydrogenase 1 family member A1)
- ANKRD27 (ankyrin repeat domain 27)
- VAT1 (vesicle amine transport 1)
- CASP3 (caspase 3)
- PLIN2 (perilipin 2)
- PECR (peroxisomal trans-2-enoyl-CoA reductase)
- PABPC4 (poly(A) binding protein cytoplasmic 4)
- RNPS1 (RNA binding protein with serine rich domain 1)
- MED24 (mediator complex subunit 24)
- ZNF274 (zinc finger protein 274)
- GFOD1 (Gfo/Idh/MocA-like oxidoreductase domain containing 1)
- GALP (galanin like peptide)
- CASC3 (CASC3 exon junction complex subunit)
- DCP1A (decapping mRNA 1A)
- RAB4A (RAB4A, member RAS oncogene family)
